Organism: Mus musculus (genes given as human orthologs)
Source: ChEA3 benchmark signatures
Content: genes that go up after a single transcription factor is knocked out, knocked down or overexpressed (GEO study)

Genes (198):
ABCD3 ABCG5 ACAA2 ACADL ACADVL ACE ACE2 ADH1A ALDH3A2 ALDOB ANXA13 APOA1 AQP1 ARG2 ATL2 BPNT1 CD302 CD36 CDHR5 CDR2 CEL CELA1 CELA2A CELA3B CIRBP
CITED2 CLDN7 CLPS CPA1 CPB1 CREB3L3 CTDSP2 CTRB1 CTRC CTRL CUBN CYP27A1 CYP4B1 DEFA5 DGAT2 DMBT1 ECH1 ECI2 EEF1A1 EEF2 EMP1 ENPEP EPHX2 EPS8L3 ERBB3
ERO1A ETFB EZR FABP1 FABP2 FABP4 FAU FBP1 FBP2 FBXL3 G6PC1 GARS1 GDPD3 GLRX GLUD1 GPCPD1 GPT GSTA1 GUCA2A GUCA2B H3-3B HADHA HADHB HERPUD1 HINT1
HMGCS2 HPGD HSD17B11 HSD17B4 IDH1 INPP5B ITLN1 KLF4 KRT18 LAMB3 LAP3 LGALS3 LGALS4 MAPK13 MAPK6 MEP1A MERTK MGST1 MMP7 MRFAP1 MS4A10 MT1A MT2A MTTP MUC3A
MYO15B MYO1D NDRG1 NOCT P4HB PANK3 PCBP2 PCK1 PDK4 PGRMC1 PHYH PINK1 PLAC8 PMP22 PNLIP PNLIPRP1 PNLIPRP2 POR PPP1CC PRAP1 PRSS2 PRSS3P1 PTGR1 RBM3 REG3G
REG4 RETREG1 RETSAT RFK RMND5A RNASE1 RNF128 RPL10A RPL11 RPL12 RPL13 RPL14 RPL18 RPL19 RPL21 RPL23 RPL26 RPL3 RPL35 RPL35A RPL36 RPL37A RPL39 RPL4 RPL41
RPL6 RPL7 RPL8 RPL9 RPLP0 RPS10 RPS11 RPS15 RPS15A RPS18 RPS2 RPS20 RPS23 RPS28 RPS29 RPS3 RPS4X RPS5 RPS7 RPS8 SAR1B SELENOP SGK1 SLC13A2 SLC25A20
SLC25A5 SLC27A2 SLC2A2 SLC37A4 SLC47A1 SLC5A1 SLC6A8 SLC7A7 SMAD4 SREBF1 SRSF5 STARD10 SULT1D1P SYCN TFF2 TFG TM4SF4 TM4SF5 TMEM37 TMIGD1 TXNIP UBALD2 UCP2

Experiment: PPARA KO MOUSE GSE6864 CREEDSID GENE 1372 UP
